Organism: Homo sapiens
Source: Enrichr library LINCS L1000 Chem Pert
Set type: genes differentially expressed after treatment with a drug or compound
Resource: https://clue.io/

Up-regulated or higher (46):
ABCA5, ABCA6, AMDHD2, ANKRA2, ANKRD12, AOX1, APMAP, APOC4, ARHGAP28, ARMH3, ASGR2, ASH1L, B4GALT3, BIRC5, BRCA2, C5, CD81, CDC14B, CEP76, CHRNG, CLN3, CNOT4, CPD, CROCCP3, CYLD,
ELOVL6, ENPP1, GFUS, HDGFL3, HLA-DRA, IL1R1, MISP, NPAS2, NRSN2, OLFML2B, PAX4, PLCE1, PPOX, PTK2B, RAB27A, SH3BP5, TAF6, TMEM230, TNFRSF9, TRIM13, UTP25

Down-regulated or lower (47):
- ZP2 (zona pellucida glycoprotein 2)
- FMO2 (flavin containing dimethylaniline monoxygenase 2)
- ZNHIT2 (zinc finger HIT-type containing 2)
- PLEKHH3 (pleckstrin homology, MyTH4 and FERM domain containing H3)
- CAPZA2 (capping actin protein of muscle Z-line subunit alpha 2)
- COPB2 (coat protein complex I subunit beta 2)
- LYRM1 (LYR motif containing 1)
- ZSCAN16 (zinc finger and SCAN domain containing 16)
- PHC1 (polyhomeotic homolog 1)
- ZNRF4 (zinc and ring finger 4)
- TAF7L (TATA-box binding protein associated factor 7 like)
- ZC3H7B (zinc finger CCCH-type containing 7B)
- EID1 (EP300 interacting inhibitor of differentiation 1)
- KCNA2 (potassium voltage-gated channel subfamily A member 2)
- CALU (calumenin)
- HADH (hydroxyacyl-CoA dehydrogenase)
- DKK3 (dickkopf Wnt signaling pathway inhibitor 3)
- OXA1L (OXA1L mitochondrial inner membrane insertase)
- ZNHIT3 (zinc finger HIT-type containing 3)
- ZPBP (zona pellucida binding protein)
- AHNAK (AHNAK nucleoprotein)
- BCAR3 (BCAR3 adaptor protein, NSP family member)
- PRLH (prolactin releasing hormone)
- ZNHIT6 (zinc finger HIT-type containing 6)
- CAPN1 (calpain 1)
- CARHSP1 (calcium regulated heat stable protein 1)
- POLB (DNA polymerase beta)
- CDC14A (cell division cycle 14A)
- NTRK2 (neurotrophic receptor tyrosine kinase 2)
- ZNF79 (zinc finger protein 79)
- IL16 (interleukin 16)
- ZSCAN12 (zinc finger and SCAN domain containing 12)
- CXCL2 (C-X-C motif chemokine ligand 2)
- DNAJC6 (DnaJ heat shock protein family (Hsp40) member C6)
- HAX1 (HCLS1 associated protein X-1)
- ADAMTS7 (ADAM metallopeptidase with thrombospondin type 1 motif 7)
- HTR3A (5-hydroxytryptamine receptor 3A)
- HERC2P3 (HERC2 pseudogene 3)
- ZYX (zyxin)
- PDE4DIP (phosphodiesterase 4D interacting protein)
- ZNF783 (zinc finger protein 783)
- CCND3 (cyclin D3)
- ZNF839 (zinc finger protein 839)
- ISYNA1 (inositol-3-phosphate synthase 1)
- APOA1 (apolipoprotein A1)
- STAT3 (signal transducer and activator of transcription 3)
- ZRSR2 (zinc finger CCCH-type, RNA binding motif and serine/arginine rich 2)

Set: CPC004 HCC515 6H-menadione-10.0
